Organism: Homo sapiens
Source: CM4AI KOLF21J CRISPRi Gene Perturbation Atlas, Harmonizome

Up-regulated genes (254):
NNT, ZMAT3, GMFG, ANKLE1, ACKR5, GNB2, ROM1, GNGT2, NGF, IL5, SPACA9, ATP5F1C, TMED2, SDR16C5, MSMP, NPIPA5, MAJIN, SCN2B, PMP2, OR4M2, SLC7A9, NAA11, CD200R1L, GPR21, SVBP,
S100P, FAM25G, CORIN, CEBPA, TMEM213, TUBB1, GNRH1, CARD9, MYLK3, PRSS50, CD96, ARSI, TAS2R19, GPRC5A, CD28, TAS2R38, COL20A1, KLRF1, PCDHGA7, SLC22A11, HEATR9, MORN2, TUFM, C8orf48, RPL36A,
THAP11, APOC4, LPCAT3, PPM1N, NSG2, NYAP2, TMEM271, IGLL1, BOK, FCSK, OR56A3, NIPA1, CNR2, GTSF1, KATNAL2, MYO16, MMP3, IFNGR1, NCOA3, CSNK2A3, GOLGA6D, FUT3, ATP1A4, BIN2, MAP3K19,
ACP5, EAPP, IFNE, CBR1, USHBP1, CD53, CLDN14, ODAD1, CPA2, PI15, ERVFRD-1, PADI6, SPON2, OPRL1, UBE4B, C5AR2, FLACC1, MATCAP2, ZNF607, AJM1, CFAP95, CHRNA10, SEZ6L, C7, HAO2,
AXDND1, INSRR, RFPL2, PGM5, ZNF98, MAMDC4, NKX3-1, TMPPE, SAA4, NACA2, SOSTDC1, ROPN1B, H3C13, CALM3, TLE5, MUC17, LRRN4, ADAP1, SIGLEC11, AVPR1A, HBA2, FBXO40, SRGN, DALRD3, AGTR1,
CCDC91, ZCWPW1, KLHDC1, SHE, SHOX, FOXP3, C12orf71, NIM1K, UGT2B7, CFAP73, BIK, DPRX, STOML3, SAG, ANKRD22, PSORS1C1, RSAD2, NKAIN4, SH3TC2, CCDC122, LY6S, CSAG1, ADAM20, PRDM13, SLC47A1,
SPATA46, TESMIN, CFAP126, MYEOV, CSRP3, CA9, TP53TG5, GYS2, AVP, KLLN, WSCD2, FGF9, TTC24, GIT1, MCCD1, COX5B, STMN4, ULBP1, FOXB2, SSPN, SMPD1, DOCK9, HEYL, PLCD4, SYCP1,
INO80E, CDSN, BUD31, OSM, PCP4L1, SBK3, LGALS7B, KCNE1, UTS2, PPP1R15B, KRT17, SH2D4B, H4C14, CXCL16, CC2D1B, RAET1E, SCARF1, PIK3C2G, BHLHA15, GUCY2D, SON, CENPA, NCAM1, OR2B6, CD8B,
RHOXF2B, TEX38, ALDH1A2, MOG, KCNE4, CDKN2A, KCNJ1, HCN2, SPDYE11, RTCA, PMF1, VTCN1, DHH, DAPP1, RAB6C, IL17C, RAB36, ITLN2, BOD1L2, IGFL3, SLC22A25, PCDHB10, IGF2, IL12RB1, RGL4,
LGALS9, ALG10B, GLRX2, HMGXB3, SLC15A5, MISP, CCDC154, TRPS1, NPPB, ST8SIA4, ADAM29, FCMR, LYPLA1, OOSP3, MS4A4E, MAL, MYOM2, FITM1, SHISA3, FKBP1C, FCER1G, NT5DC4, MBTPS1, SCAPER, SAP25,
FFAR4, VAX2, STAP1, PDE6C

Silenced gene: NBEAL1
